Gene set: Perindopril (erbumine)_NCI-H2030
Species: Homo sapiens
Database: Harmonizome dataset Tahoe Therapeutics Tahoe 100M Perturbation Atlas
Description: Perindopril (erbumine) perturbation in NCI-H2030 cell line (Tahoe Therapeutics)
Set type: drug perturbation
Association: gene-drug perturbation associations by differential expression of gene following drug perturbation
Measurement: gene expression by RNA-seq

Increased expression (100):
- TXNRD1 (thioredoxin reductase 1)
- GRAMD1B (GRAM domain containing 1B)
- HSP90AA1 (heat shock protein 90 alpha family class A member 1)
- TFPI2 (tissue factor pathway inhibitor 2)
- PM20D1 (peptidase M20 domain containing 1)
- PABPC1 (poly(A) binding protein cytoplasmic 1)
- FGB (fibrinogen beta chain)
- WDR43 (WD repeat domain 43)
- HSP90AB1 (heat shock protein 90 alpha family class B member 1)
- HDAC9 (histone deacetylase 9)
- PSMD14 (proteasome 26S subunit, non-ATPase 14)
- NPM1 (nucleophosmin 1)
- FTL (ferritin light chain)
- RTN4 (reticulon 4)
- PTK2 (protein tyrosine kinase 2)
- NQO1 (NAD(P)H quinone dehydrogenase 1)
- SEMA3C (semaphorin 3C)
- FAM168A (family with sequence similarity 168 member A)
- NAMPT (nicotinamide phosphoribosyltransferase)
- PRKDC (protein kinase, DNA-activated, catalytic subunit)
- USP3 (ubiquitin specific peptidase 3)
- ZFAND3 (zinc finger AN1-type containing 3)
- TM4SF1 (transmembrane 4 L six family member 1)
- HNRNPU (heterogeneous nuclear ribonucleoprotein U)
- CCNL1 (cyclin L1)
- WWOX (WW domain containing oxidoreductase)
- YBX3 (Y-box binding protein 3)
- KLF6 (KLF transcription factor 6)
- ROBO2 (roundabout guidance receptor 2)
- RPS4Y1 (ribosomal protein S4 Y-linked 1)
- EEF2 (eukaryotic translation elongation factor 2)
- MBNL1 (muscleblind like splicing regulator 1)
- BIRC2 (baculoviral IAP repeat containing 2)
- BHLHE40 (basic helix-loop-helix family member e40)
- AHR (aryl hydrocarbon receptor)
- RASAL2 (RAS protein activator like 2)
- SLC38A2 (solute carrier family 38 member 2)
- PPP2R2A (protein phosphatase 2 regulatory subunit Balpha)
- ASPH (aspartate beta-hydroxylase)
- SLC7A11 (solute carrier family 7 member 11)
- TPM3 (tropomyosin 3)
- MKLN1 (muskelin 1)
- PPP3CA (protein phosphatase 3 catalytic subunit alpha)
- ANKRD28 (ankyrin repeat domain 28)
- PTMA (prothymosin alpha)
- MAP4K5 (mitogen-activated protein kinase kinase kinase kinase 5)
- BCLAF1 (BCL2 associated transcription factor 1)
- SLC38A1 (solute carrier family 38 member 1)
- TBC1D5 (TBC1 domain family member 5)
- SLC2A3 (solute carrier family 2 member 3)
- PDE4D (phosphodiesterase 4D)
- TOP2A (DNA topoisomerase II alpha)
- BIRC3 (baculoviral IAP repeat containing 3)
- KMT2E (lysine methyltransferase 2E (inactive))
- OSBPL9 (oxysterol binding protein like 9)
- FGG (fibrinogen gamma chain)
- CCT5 (chaperonin containing TCP1 subunit 5)
- PTP4A1 (protein tyrosine phosphatase 4A1)
- ILF2 (interleukin enhancer binding factor 2)
- ERRFI1 (ERBB receptor feedback inhibitor 1)
- TPD52 (tumor protein D52)
- RNF145 (ring finger protein 145)
- NUP58 (nucleoporin 58)
- ADAM17 (ADAM metallopeptidase domain 17)
- MATR3 (matrin 3)
- XRCC5 (X-ray repair cross complementing 5)
- KCNQ5 (potassium voltage-gated channel subfamily Q member 5)
- JMJD1C (jumonji domain containing 1C)
- CYP1B1 (cytochrome P450 family 1 subfamily B member 1)
- ATP5F1B (ATP synthase F1 subunit beta)
- NTN4 (netrin 4)
- DENND4A (DENN domain containing 4A)
- CRY1 (cryptochrome circadian regulator 1)
- NOLC1 (nucleolar and coiled-body phosphoprotein 1)
- NUP153 (nucleoporin 153)
- CYRIB (CYFIP related Rac1 interactor B)
- GULP1 (GULP PTB domain containing engulfment adaptor 1)
- NRG1 (neuregulin 1)
- MAP1LC3B (microtubule associated protein 1 light chain 3 beta)
- CAMTA1 (calmodulin binding transcription activator 1)
- MAP3K20 (mitogen-activated protein kinase kinase kinase 20)
- IFIT2 (interferon induced protein with tetratricopeptide repeats 2)
- ARL5B (ARF like GTPase 5B)
- PUM1 (pumilio RNA binding family member 1)
- BTAF1 (B-TFIID TATA-box binding protein associated factor 1)
- ZNF292 (zinc finger protein 292)
- TNPO1 (transportin 1)
- RAD21 (RAD21 cohesin complex component)
- ERBIN (erbb2 interacting protein)
- LUC7L3 (LUC7 like 3 pre-mRNA splicing factor)
- PDIA6 (protein disulfide isomerase family A member 6)
- RHEB (Ras homolog, mTORC1 binding)
- LRPPRC (leucine rich pentatricopeptide repeat containing)
- WBP11 (WW domain binding protein 11)
- DHX15 (DEAH-box helicase 15)
- VMP1 (vacuole membrane protein 1)
- SYNCRIP (synaptotagmin binding cytoplasmic RNA interacting protein)
- SPAG9 (sperm associated antigen 9)
- CYP24A1 (cytochrome P450 family 24 subfamily A member 1)
- TRA2B (transformer 2 beta homolog)

Decreased expression (100):
MT2A, GAPDH, ERO1A, PITPNC1, IGFBP3, SAMD4A, TMSB10, PYGL, HSPA5, P4HB, SHANK2, CMIP, VIM, SMOC1, FNDC3B, AHNAK, HLA-B, EGFR, TPT1, FLNB, THSD4, ACTG1, ARHGAP26, NDRG1, S100A10,
FMNL2, STC1, KCNMA1, IER3, GBE1, AGAP1, RPL23, FTH1, DOCK4, MYO1E, ZSWIM6, S100A6, EPAS1, RPLP1, COXFA4L3, EIF1, CAVIN1, SERPINE2, UBASH3B, ACTN1, VCL, HSP90B1, TFPI, ANGPTL4, EXT1,
PHLDB2, TAF15, ATXN1, NEBL, HLA-E, SNX14, PTPRJ, RPS8, RPL34, EGR1, TRIO, DHRSX, HLA-A, DOCK5, STK17A, IGFBP4, NPAS2, NUP98, ARHGEF28, LGALS1, MORF4L2, RAB7A, GFPT1, FUS, CTNND1,
INTS6, RPL35A, LPP, LAMC2, MARCKS, POLR2A, NUMB, CD99, HM13, ATG7, SPDYA, MT1X, IMMP2L, OSMR, CALR, SH3KBP1, CALM1, ARF4, TANC2, CDCP1, PCNX4, ELL2, RPL31, RPL37A, ZMYND8
